Organism: Homo sapiens
Source: Enrichr library LINCS L1000 Chem Pert
Set type: genes differentially expressed after treatment with a drug or compound
Resource: https://clue.io/

Up-regulated or higher (20):
- CCKBR (cholecystokinin B receptor)
- ASMT (acetylserotonin O-methyltransferase)
- ZNF821 (zinc finger protein 821)
- ATP6V1F (ATPase H+ transporting V1 subunit F)
- FPGS (folylpolyglutamate synthase)
- SERPINA6 (serpin family A member 6)
- DENR (density regulated re-initiation and release factor)
- MACF1 (microtubule actin crosslinking factor 1)
- FAM184A (family with sequence similarity 184 member A)
- CTNND1 (catenin delta 1)
- MARCKS (myristoylated alanine rich protein kinase C substrate)
- PDLIM4 (PDZ and LIM domain 4)
- ERG (ETS transcription factor ERG)
- WASHC3 (WASH complex subunit 3)
- KCNS3 (potassium voltage-gated channel modifier subfamily S member 3)
- GNAT1 (G protein subunit alpha transducin 1)
- MYCBP (MYC binding protein)
- PLEKHH3 (pleckstrin homology, MyTH4 and FERM domain containing H3)
- ALOX5AP (arachidonate 5-lipoxygenase activating protein)
- ZNF83 (zinc finger protein 83)

Down-regulated or lower (9):
- RBMS2 (RNA binding motif single stranded interacting protein 2)
- COPS7B (COP9 signalosome subunit 7B)
- ABR (ABR activator of RhoGEF and GTPase)
- APOC1 (apolipoprotein C1)
- COPS8 (COP9 signalosome subunit 8)
- ARHGAP25 (Rho GTPase activating protein 25)
- BLK (BLK proto-oncogene, Src family tyrosine kinase)
- ITGB1BP1 (integrin subunit beta 1 binding protein 1)
- AP1M2 (adaptor related protein complex 1 subunit mu 2)

Gene list: CPC008 A375 6H-ncgc00186101-01-10.0
